# mephenesin-2342

Organism: Homo sapiens
Source: Harmonizome dataset CMAP Signatures of Differentially Expressed Genes for Small Molecules
Set type: small molecule perturbation
Association: gene-small molecule associations by differential expression of gene following small molecule perturbation
Measurement: gene expression by microarray

Increased expression (99):
- ADRA2C (adrenoceptor alpha 2C)
- AGPAT2 (1-acylglycerol-3-phosphate O-acyltransferase 2)
- APCS (amyloid P component, serum)
- ARID5A (AT-rich interaction domain 5A)
- ASAP3 (ArfGAP with SH3 domain, ankyrin repeat and PH domain 3)
- ATP11A (ATPase phospholipid transporting 11A)
- BCL2 (BCL2 apoptosis regulator)
- BMPR2 (bone morphogenetic protein receptor type 2)
- C8orf44 (chromosome 8 putative open reading frame 44)
- CA9 (carbonic anhydrase 9)
- CADM4 (cell adhesion molecule 4)
- CBR3 (carbonyl reductase 3)
- CD82 (CD82 molecule)
- CDK20 (cyclin dependent kinase 20)
- CDK5R1 (cyclin dependent kinase 5 regulatory subunit 1)
- CFLAR (CASP8 and FADD like apoptosis regulator)
- CHRNA4 (cholinergic receptor nicotinic alpha 4 subunit)
- CRTC1 (CREB regulated transcription coactivator 1)
- CYP3A5 (cytochrome P450 family 3 subfamily A member 5)
- DHX34 (DExH-box helicase 34)
- DNAJA4 (DnaJ heat shock protein family (Hsp40) member A4)
- DOCK5 (dedicator of cytokinesis 5)
- ENO3 (enolase 3)
- FBXL18 (F-box and leucine rich repeat protein 18)
- FLJ11292
- FOXO4 (forkhead box O4)
- FRS3 (fibroblast growth factor receptor substrate 3)
- G3BP1 (G3BP stress granule assembly factor 1)
- GPNMB (glycoprotein nmb)
- GPR153 (G protein-coupled receptor 153)
- GRB7 (growth factor receptor bound protein 7)
- GTF2A1 (general transcription factor IIA subunit 1)
- HABP2 (hyaluronan binding protein 2)
- HDAC6 (histone deacetylase 6)
- HIPK2 (homeodomain interacting protein kinase 2)
- HOXB6 (homeobox B6)
- HRH1 (histamine receptor H1)
- HS3ST1 (heparan sulfate-glucosamine 3-sulfotransferase 1)
- IER3 (immediate early response 3)
- IGF1 (insulin like growth factor 1)
- INO80D (INO80 complex subunit D)
- ITGA8 (integrin subunit alpha 8)
- KCTD13 (potassium channel tetramerization domain containing 13)
- KIF1B (kinesin family member 1B)
- KLHL36 (kelch like family member 36)
- KRT6B (keratin 6B)
- LILRA2 (leukocyte immunoglobulin like receptor A2)
- LIMD2 (LIM domain containing 2)
- LOX (lysyl oxidase)
- LTB (lymphotoxin beta)
- LTB4R (leukotriene B4 receptor)
- MAST2 (microtubule associated serine/threonine kinase 2)
- MBTPS2 (membrane bound transcription factor peptidase, site 2)
- MINDY1 (MINDY lysine 48 deubiquitinase 1)
- MINK1 (misshapen like kinase 1)
- MMP25 (matrix metallopeptidase 25)
- MOG (myelin oligodendrocyte glycoprotein)
- NCOA3 (nuclear receptor coactivator 3)
- NDRG2 (NDRG family member 2)
- NECAB3 (N-terminal EF-hand calcium binding protein 3)
- NFKBIB (NFKB inhibitor beta)
- NR4A1 (nuclear receptor subfamily 4 group A member 1)
- NTRK2 (neurotrophic receptor tyrosine kinase 2)
- NXF2 (nuclear RNA export factor 2)
- OTULINL (OTU deubiquitinase with linear linkage specificity like)
- PDE12 (phosphodiesterase 12)
- PDE4DIP (phosphodiesterase 4D interacting protein)
- PHF7 (PHD finger protein 7)
- PI4K2A (phosphatidylinositol 4-kinase type 2 alpha)
- PLK4 (polo like kinase 4)
- POPDC3 (popeye domain cAMP effector 3)
- PRDM14 (PR/SET domain 14)
- PVR (PVR cell adhesion molecule)
- RAPGEF2 (Rap guanine nucleotide exchange factor 2)
- RHBDF2 (rhomboid 5 homolog 2)
- RHOBTB3 (Rho related BTB domain containing 3)
- RNF19B (ring finger protein 19B)
- RPL35A (ribosomal protein L35a)
- SCAND2P (SCAN domain containing 2 pseudogene)
- SIDT2 (SID1 transmembrane family member 2)
- SIX2 (SIX homeobox 2)
- SOX4 (SRY-box transcription factor 4)
- SPATA20 (spermatogenesis associated 20)
- SPRED2 (sprouty related EVH1 domain containing 2)
- SRPX2 (sushi repeat containing protein X-linked 2)
- STXBP5L (syntaxin binding protein 5L)
- TBCD (tubulin folding cofactor D)
- TBKBP1 (TBK1 binding protein 1)
- TEX261 (testis expressed 261)
- TMEM242 (transmembrane protein 242)
- TNFRSF21 (TNF receptor superfamily member 21)
- TPMT (thiopurine S-methyltransferase)
- TRIM45 (tripartite motif containing 45)
- TRMO (tRNA methyltransferase O)
- TTC23 (tetratricopeptide repeat domain 23)
- TTLL1 (TTL family tubulin polyglutamylase complex subunit L1)
- URB1 (URB1 ribosome biogenesis factor)
- USP2 (ubiquitin specific peptidase 2)
- VNN1 (vanin 1)

Decreased expression (98):
- HOOK2 (hook microtubule tethering protein 2)
- ELP6 (elongator acetyltransferase complex subunit 6)
- TUBGCP5 (tubulin gamma complex component 5)
- ASB8 (ankyrin repeat and SOCS box containing 8)
- SPATA2L (spermatogenesis associated 2 like)
- PMCH (pro-melanin concentrating hormone)
- SLC8B1 (solute carrier family 8 member B1)
- FKBPL (FKBP prolyl isomerase like)
- STAR (steroidogenic acute regulatory protein)
- SCYL2 (SCY1 like pseudokinase 2)
- TTPAL (alpha tocopherol transfer protein like)
- GAB2 (GRB2 associated binding protein 2)
- TKFC (triokinase and FMN cyclase)
- ABCA5 (ATP binding cassette subfamily A member 5)
- NAG18
- ZNF302 (zinc finger protein 302)
- MAGEB2 (MAGE family member B2)
- NHEJ1 (non-homologous end joining factor 1)
- LRRC37A2 (leucine rich repeat containing 37 member A2)
- NCS1 (neuronal calcium sensor 1)
- SOHLH2 (spermatogenesis and oogenesis specific basic helix-loop-helix 2)
- PROSER1 (proline and serine rich 1)
- WWC3 (WWC family member 3)
- NAA80 (N-alpha-acetyltransferase 80, NatH catalytic subunit)
- ASAP1-IT1 (ASAP1 intronic transcript 1)
- TLR4 (toll like receptor 4)
- TSPAN5 (tetraspanin 5)
- LINS1 (lines homolog 1)
- IRF2 (interferon regulatory factor 2)
- FBXL14 (F-box and leucine rich repeat protein 14)
- TAB1 (TGF-beta activated kinase 1 (MAP3K7) binding protein 1)
- MAP4K3 (mitogen-activated protein kinase kinase kinase kinase 3)
- SCAMP3 (secretory carrier membrane protein 3)
- NTSR1 (neurotensin receptor 1)
- ERMAP (erythroblast membrane associated protein (Scianna blood group))
- INPPL1 (inositol polyphosphate phosphatase like 1)
- FADS2 (fatty acid desaturase 2)
- AHDC1 (AT-hook DNA binding motif containing 1)
- TEDC2 (tubulin epsilon and delta complex 2)
- SMR3A (submaxillary gland androgen regulated protein 3A)
- KAT2A (lysine acetyltransferase 2A)
- CWC25 (CWC25 spliceosome associated protein)
- DDN (dendrin)
- DNAJC17 (DnaJ heat shock protein family (Hsp40) member C17)
- H2BC21 (H2B clustered histone 21)
- BACE1 (beta-secretase 1)
- RNF144A (ring finger protein 144A)
- RAB11FIP1 (RAB11 family interacting protein 1)
- RCAN3 (regulator of calcineurin 3)
- SP140L (SP140 like nuclear body protein)
- NEDD4 (NEDD4 E3 ubiquitin protein ligase)
- C17orf75 (chromosome 17 open reading frame 75)
- CSF1R (colony stimulating factor 1 receptor)
- DHX38 (DEAH-box helicase 38)
- MLPH (melanophilin)
- SPRY1 (sprouty RTK signaling antagonist 1)
- DSPP (dentin sialophosphoprotein)
- NAPG (NSF attachment protein gamma)
- HMGB3P1 (high mobility group box 3 pseudogene 1)
- ZBTB48 (zinc finger and BTB domain containing 48)
- HS1BP3 (HCLS1 binding protein 3)
- RFXAP (regulatory factor X associated protein)
- TMEM158 (transmembrane protein 158)
- EGLN2 (egl-9 family hypoxia inducible factor 2)
- WDR5B (WD repeat domain 5B)
- DHRS11 (dehydrogenase/reductase 11)
- AHR (aryl hydrocarbon receptor)
- RNF19A (ring finger protein 19A, RBR E3 ubiquitin protein ligase)
- ADAP2 (ArfGAP with dual PH domains 2)
- ZNF143 (zinc finger protein 143)
- C6orf47 (chromosome 6 open reading frame 47)
- PTGES2 (prostaglandin E synthase 2)
- NOD1 (nucleotide binding oligomerization domain containing 1)
- C11orf71 (chromosome 11 open reading frame 71)
- H2AC13 (H2A clustered histone 13)
- OTUD3 (OTU deubiquitinase 3)
- SENP2 (SUMO specific peptidase 2)
- RPE (ribulose-5-phosphate-3-epimerase)
- PKD1L1-AS1 (PKD1L1 antisense RNA 1)
- TSPAN13 (tetraspanin 13)
- SETD1A (SET domain containing 1A, histone lysine methyltransferase)
- CENPB (centromere protein B)
- HDAC5 (histone deacetylase 5)
- BAHCC1 (BAH domain and coiled-coil containing 1)
- AGPAT3 (1-acylglycerol-3-phosphate O-acyltransferase 3)
- HNRNPA3P1 (heterogeneous nuclear ribonucleoprotein A3 pseudogene 1)
- SMA4
- ZDHHC18 (zDHHC palmitoyltransferase 18)
- SULT1A2 (sulfotransferase family 1A member 2)
- ITPA (inosine triphosphatase)
- LAX1 (lymphocyte transmembrane adaptor 1)
- MRPL44 (mitochondrial ribosomal protein L44)
- USP11 (ubiquitin specific peptidase 11)
- TFAP4 (transcription factor AP-4)
- TSPAN14 (tetraspanin 14)
- LAIR2 (leukocyte associated immunoglobulin like receptor 2)
- RNF2 (ring finger protein 2)
- MAP3K20 (mitogen-activated protein kinase kinase kinase 20)
